# 18β-Glycyrrhetinic acid_LOX-IMVI

Organism: Homo sapiens
Source: Harmonizome dataset Tahoe Therapeutics Tahoe 100M Perturbation Atlas
Set type: drug perturbation
Association: gene-drug perturbation associations by differential expression of gene following drug perturbation
Measurement: gene expression by RNA-seq

18β-Glycyrrhetinic acid perturbation in LOX-IMVI cell line (Tahoe Therapeutics)

Increased expression (100):
FTL, RPL23, RPS12, RPS3, RPL12, HSP90AA1, MT2A, RPL37A, RPS17, RPL36, LDHA, NPM1, EEF2, TEAD1, RACK1, SLC2A3, LIMA1, RPS6, EIF1, RPL26, GAPDH, IRS2, HSP90AB1, LOC112694756, NAMPT,
STC1, RPL18, RPL31, PLOD2, TXNRD1, RPL37, EEF1G, RPS4X, RPL7, RPS8, RPL9, HIVEP2, TXNIP, RPS19, MBNL1, RPS2, GOLGA4, BRD2, KTN1, NDRG1, EIF4B, CRIM1, EZR, PCBP2, ENO1,
MCTP1, LOC102724023, SLC25A3, YBX1, HSPD1, EGLN1, EIF3A, RPL17-C18orf32, YBX3, RPLP2, NAP1L1, BRWD1, SERBP1, MYC, PPP1R15A, RPLP1, RPL4, RPL5, RPS20, RPL11, EIF5B, RPL27, PRRC2C, B2M, EIF4G2,
ATP13A3, RPL30, RPS7, MATR3, OSBPL8, ARL15, MYO6, PFKFB3, EEF1A1, RPS27, RPL21, ZSWIM6, RPS14, SERINC1, ATP2B1, HSPA8, PPP3CA, NBR1, PTGES3, KIF5B, DUSP6, FLNA, SERPINE1, APLP2, NEK7

Decreased expression (100):
- VIM (vimentin)
- PLEKHA5 (pleckstrin homology domain containing A5)
- GPC6 (glypican 6)
- SLC8A1 (solute carrier family 8 member A1)
- MMP12 (matrix metallopeptidase 12)
- PHACTR1 (phosphatase and actin regulator 1)
- LSAMP (limbic system associated membrane protein)
- TMSB10 (thymosin beta 10)
- ADAMTS6 (ADAM metallopeptidase with thrombospondin type 1 motif 6)
- CDH13 (cadherin 13)
- NALF1 (NALCN channel auxiliary factor 1)
- NAV1 (neuron navigator 1)
- PTK2 (protein tyrosine kinase 2)
- KIAA1217 (KIAA1217)
- APBB2 (amyloid beta precursor protein binding family B member 2)
- KIAA1549L (KIAA1549 like)
- PTMA (prothymosin alpha)
- PTPRG (protein tyrosine phosphatase receptor type G)
- SRGAP1 (SLIT-ROBO Rho GTPase activating protein 1)
- SMURF2 (SMAD specific E3 ubiquitin protein ligase 2)
- HSPA5 (heat shock protein family A (Hsp70) member 5)
- PBX3 (PBX homeobox 3)
- KCNMA1 (potassium calcium-activated channel subfamily M alpha 1)
- MAPKAP1 (MAPK associated protein 1)
- NTM (neurotrimin)
- RBMS3 (RNA binding motif single stranded interacting protein 3)
- SIPA1L3 (signal induced proliferation associated 1 like 3)
- AKAP12 (A-kinase anchoring protein 12)
- VCL (vinculin)
- PTCHD4 (patched domain containing 4)
- SBF2 (SET binding factor 2)
- PRKG1 (protein kinase cGMP-dependent 1)
- ASPH (aspartate beta-hydroxylase)
- EXT1 (exostosin glycosyltransferase 1)
- MAP3K20 (mitogen-activated protein kinase kinase kinase 20)
- TPM4 (tropomyosin 4)
- HSP90B1 (heat shock protein 90 beta family member 1)
- ANK3 (ankyrin 3)
- RTN4 (reticulon 4)
- EGR1 (early growth response 1)
- KCNQ5 (potassium voltage-gated channel subfamily Q member 5)
- ABL2 (ABL proto-oncogene 2, non-receptor tyrosine kinase)
- NABP1 (nucleic acid binding protein 1)
- SAMD3 (sterile alpha motif domain containing 3)
- CALM1 (calmodulin 1)
- MAP4 (microtubule associated protein 4)
- SASH1 (SAM and SH3 domain containing 1)
- PTPRK (protein tyrosine phosphatase receptor type K)
- CTSB (cathepsin B)
- PDE4D (phosphodiesterase 4D)
- FN1 (fibronectin 1)
- MSR1 (macrophage scavenger receptor 1)
- C2CD2 (C2 calcium dependent domain containing 2)
- SDCCAG8 (SHH signaling and ciliogenesis regulator SDCCAG8)
- JMJD1C (jumonji domain containing 1C)
- ARHGAP18 (Rho GTPase activating protein 18)
- MCL1 (MCL1 apoptosis regulator, BCL2 family member)
- ANTXR2 (ANTXR cell adhesion molecule 2)
- RNF213 (ring finger protein 213)
- CDK17 (cyclin dependent kinase 17)
- VEPH1 (ventricular zone expressed PH domain containing 1)
- PABPC1 (poly(A) binding protein cytoplasmic 1)
- IFIT2 (interferon induced protein with tetratricopeptide repeats 2)
- TNNC1 (troponin C1, slow skeletal and cardiac type)
- YES1 (YES proto-oncogene 1, Src family tyrosine kinase)
- RBMS1 (RNA binding motif single stranded interacting protein 1)
- TAS2R14 (taste 2 receptor member 14)
- ACTG1 (actin gamma 1)
- ZNF804A (zinc finger protein 804A)
- HMGA1 (high mobility group AT-hook 1)
- MACF1 (microtubule actin crosslinking factor 1)
- ANXA2 (annexin A2)
- ACTR2 (actin related protein 2)
- BMPR2 (bone morphogenetic protein receptor type 2)
- MBD5 (methyl-CpG binding domain protein 5)
- SUPT3H (SPT3 homolog, SAGA and STAGA complex component)
- RIGI (RNA sensor RIG-I)
- SETD5 (SET domain containing 5)
- MTHFD1L (methylenetetrahydrofolate dehydrogenase (NADP+ dependent) 1 like)
- ALCAM (activated leukocyte cell adhesion molecule)
- BMAL2 (basic helix-loop-helix ARNT like 2)
- AHNAK (AHNAK nucleoprotein)
- ARPC2 (actin related protein 2/3 complex subunit 2)
- MSANTD3 (Myb/SANT DNA binding domain containing 3)
- ITGB1 (integrin subunit beta 1)
- AEBP2 (AE binding protein 2)
- CUX1 (cut like homeobox 1)
- EFNA5 (ephrin A5)
- COL27A1 (collagen type XXVII alpha 1 chain)
- BNC2 (basonuclin zinc finger protein 2)
- GNAS (GNAS complex locus)
- MMP16 (matrix metallopeptidase 16)
- DOCK4 (dedicator of cytokinesis 4)
- DNER (delta/notch like EGF repeat containing)
- CD109 (CD109 molecule)
- FNDC3B (fibronectin type III domain containing 3B)
- KCNQ3 (potassium voltage-gated channel subfamily Q member 3)
- AGAP1 (ArfGAP with GTPase domain, ankyrin repeat and PH domain 1)
- LRRFIP1 (LRR binding FLII interacting protein 1)
- LIMS1 (LIM zinc finger domain containing 1)
